Set: CPC002 HA1E 24H-megestrol acetate-10.0
Species: Homo sapiens
Database: Enrichr library LINCS L1000 Chem Pert
Set type: genes differentially expressed after treatment with a drug or compound
Resource: https://clue.io/

Up-regulated or higher (63):
PDS5A, YME1L1, TAPBPL, NRIP3, DNAJB4, ANK2, DYNLT3, NRG1, PCBD1, CALM1, IMPG1, SNX11, CDC42EP1, ZNF10, CMAS, CYP2E1, GJB3, MRM2, SLC27A3, COPS7B, TRAPPC6A, SPICE1, GAR1, CD93, COL4A3,
ITGB1BP2, ABI2, VAMP1, CPD, IREB2, MVB12B, MLEC, CTNNAL1, COPS8, AOX1, CHML, RNMT, LONP1, PAX4, CCDC25, RBKS, IGHMBP2, TXNRD1, NR3C1, TJAP1, PLCE1, ALPG, DMWD, DTNA, LDLRAP1,
LMX1B, HAVCR1, HMBS, CEP76, KAT8, CD320, ADH5, HDGFL3, TAX1BP1, PPP3R1, RPA2, ELK4, KAZN

Down-regulated or lower (41):
ABCA5 ACRV1 ADAMTS2 AKR1C1 ALDOB ALPL AP1M2 AQP1 ASGR2 ATP8A1 B4GALT7 B9D2 BAIAP2 CBFA2T2 CCL11 CCL18 CLCN7 CLPX CNOT8 CPNE6 CYB5R2 DNAJC1 EPB41L1 EPS15L1 GADD45A
GGA1 GOLGA1 HBB HDLBP HES1 HLF HSD17B12 LILRA6 NIBAN1 NOTCH1 PKLR PLXNA1 PPIL2 RADX TCF12 XBP1
